Organism: Mus musculus (genes given as human orthologs)
Source: ChEA3 benchmark signatures
Content: genes that go down after a single transcription factor is knocked out, knocked down or overexpressed (GEO study)

Genes (274):
B3GALT6, ATP10D, KLRD1, TTC39A, ITIH1, ARF5, FADS1, LDHAL6B, TFAP2E, HAO2, C4A, ASPSCR1, SAE1, MVK, CYP27A1, LCN2, CLEC12B, RND2, APCS, RHBDF2, FOXQ1, IRF2BP1, EDN2, SAA1, LARS2,
CAP1, AKT2, SEPHS2, ACTG2, ABCA3, SLC13A3, MAGEA6, CISH, NUP62, PDE2A, RAB4B, SMPD3, FLT4, PRPH2, CASP14, SLC45A3, CREB3L1, UBE2L6, CYP26B1, QSOX1, MVP, CNR2, PPM1N, XDH, NLRP2,
IL1R1, ERICH5, BMAL1, PLA2G7, FER1L4, SAA3P, DYNC1LI1, ZDHHC18, SULT1C2, L1CAM, CIDEA, FZD4, PCDHGA7, BTNL10P, TLL2, EFTUD2, HEBP2, PIP5K1C, ATP6AP1, LURAP1L, PEX26, IFT57, CNKSR2, MCM2, CCDC57,
DDB1, CEBPA, ATAD3A, ARMCX6, LAYN, CSF3R, HIVEP1, APOBEC2, CUBN, DVL3, KCTD12, TMED4, VSIG4, EIF4EBP3, LPIN1, ADSL, LRG1, MCHR1, CAPZA1, ABCF1, TGM2, ALDH1B1, ZSCAN2, SAA2, NIPAL1,
TSPO2, SMPD2, MADCAM1, NGB, WASF1, LCN12, UCK1, RCAN2, C1QB, KIF3B, FKBP5, LRRTM1, KMO, IFITM5, FXR2, RAET1E, GRIN2D, IRAK2, KCNK5, FGF1, CEACAM3, ACOT2, STEAP4, GGCX, SPATA19,
DNAJC5B, GNA12, DUSP14, LRRC59, KLC2, SLC20A2, MT1A, U2AF2, LHB, SRP68, SULF1, PIM3, HMGN2, CCNB1IP1, TAAR2, VGLL4, ACTC1, H1-0, PI16, EMILIN2, COL22A1, AP1AR, ISM1, PLOD1, CENPB,
PHYHIP, GPAA1, COL6A5, MAGEE1, MYH9, ENO1, LDHC, HSP90AB1, FN1, GPRC5D, IHO1, ADAP1, MYC, ARIH2, VAC14, IGSF23, JPT1, KCNK13, ROGDI, MLF2, SNRPN, OIT3, ARL4D, SPMIP8, TLE5,
SLC43A1, LRRC66, KCNIP1, BAIAP2, COX6B2, CCNJ, SULT1E1, GLRX, GADD45G, CDKN1A, USP5, TIE1, ST8SIA2, BTRC, PIGZ, ATP12A, NRN1L, MAP1B, NFYC, STS, TREH, GDPD3, XPNPEP1, SLC16A5, ABHD1,
GM2A, SCARA5, TUBB2B, ERGIC3, ITIH4, NEU3, ABHD16A, ARHGEF26, OBP2A, CDK5R2, GFRA1, EEF2, PNLIPRP1, PHLDA1, ADGRL4, FEZ2, CACNG8, ORC1, CYP8B1, RARS1, MREG, RRM2, EPS8L3, MBD3, PGM3,
ACER2, ALAS1, FADS6, UGT1A9, SCRT2, PTDSS2, HABP2, STXBP2, CENPT, SPRED3, KAT2A, CYSLTR2, NAGS, HJV, RMDN3, NRM, F8, EIF5A, DUSP26, CTRB1, FOXF1, DCAF4, SHB, GPHRB, CARD14,
KCNQ4, ARFGAP2, APOA4, BHMT, GNGT2, C1QA, FCGR3A, CD200, GPR160, MC4R, DNMBP, CCDC33, OTOG, PPP1R14A, KCNE2, TTC24, H2BW2, WSB1, PPIF, MC5R, MFSD2A, GRIN2C, CYP26A1, IGFBP4

Experiment: NANOG OE MOUSE GSE48370 CREEDSID GENE 2979 DOWN
